CPC013 MCF7 6H-BRD-K44540157-10.0
Homo sapiens, Enrichr library LINCS L1000 Chem Pert

Set type: genes differentially expressed after treatment with a drug or compound
Resource: https://clue.io/

Up-regulated or higher (18):
- AKR1C1 (aldo-keto reductase family 1 member C1)
- ALDOB (aldolase, fructose-bisphosphate B)
- AOX1 (aldehyde oxidase 1)
- ARHGAP25 (Rho GTPase activating protein 25)
- ATP6V0A2 (ATPase H+ transporting V0 subunit a2)
- BPESC1 (blepharophimosis, epicanthus inversus and ptosis candidate 1)
- CFAP410 (cilia and flagella associated protein 410)
- CHKA (choline kinase alpha)
- CORO1A (coronin 1A)
- CR2 (complement C3d receptor 2)
- CTTN (cortactin)
- GAPDH (glyceraldehyde-3-phosphate dehydrogenase)
- HDAC6 (histone deacetylase 6)
- HOOK1 (hook microtubule tethering protein 1)
- MELK (maternal embryonic leucine zipper kinase)
- PTPN13 (protein tyrosine phosphatase non-receptor type 13)
- ZNF839 (zinc finger protein 839)
- ZRSR2 (zinc finger CCCH-type, RNA binding motif and serine/arginine rich 2)

Down-regulated or lower (26):
CFH CCDC81 ASB4 KAZALD1 ADSL BRCA2 COMT NALF2 APOC4 BTBD3 RAD50 ZNF821 FAM131B ZNF83 DKFZP434A062 NR0B2 DDX28 ELOB LDHC DYNC1LI2 IRF5 CLOCK IL17RC IDUA PIP4K2A
ASGR2
